Organism: Rattus norvegicus
Source: Enrichr library DrugMatrix
Set type: genes differentially expressed in rat or human cells and tissues after a compound
Resource: https://ntp.niehs.nih.gov/drugmatrix/

Up-regulated or higher (336):
A2m, Aadac, Acaa2, Acadm, Acads, Acox2, Auh, Ahcy, Akr1a1, Akr1c14, Alas2, Aldh3a2, Alox15, Amacr, Apcs, Apoa1, Apoe, Apoo, Asgr1, Atp5f1d, Atp5mc1, Atp5mc3, Atp5pb, Atp5po, Atp6ap2,
Atp6v0b, Atp6v1f, Atp6v1h, Atraid, Baat, Babam2, Bcas2, Bkgd, Bola1, Bola3, Bpgm, Bri3, Bsg, C18h18orf32, C1galt1c1, C1qa, C1qc, C4bpa, C4bpb, Ca3, Calm3, Camk1, Cbr4, Ccl6, Cd1d1,
Cdo1, Ces1e, CES5, Cfi, Churc1, Cib1, Clec4f, Clns1a, Cmbl, Cnot8, Commd6, Comt, Cope, Cops9, Copz2, Cox5a, Cox7a2l, Cox7b, Cp, Cpn1, Cpt1a, Cstb, Cyb5a, Cyp1a2, Cyp2a2,
Cyp2e1, Cyp7a1, Dctpp1, Dcxr, Decr1, Dennd5a, Dnajb9, Dnpep, Dohh, Dpys, Ebpl, Eef1b2, Eif2s1, Eif2s2, Erlin1, Fam76a, Fcna, Fkbp11, Fmc1, Fmo1, Fn3k, Ftcd, Furin, G0s2, Gadd45a,
Gadd45gip1, Gamt, Gchfr, Glul, Glyatl2, Gmppa, Gne, Gnpnat1, Grpel1, Gsr, Guk1, Gys2, Hacl1, Hadh, Hadhb, Higd2a, Hikeshi, Hp, Hprt1, Hrg, Hsd17b2, HSD3B, Hsd3b7, Hspa8, Hspb8,
Hspe1, Iah1, Ibsp, Idi1, Isca1, Itih3, Itih4, Jtb, Kgd4, Khk, Klkb1, Lage3, Lamtor4, Lcat, Ldhal1, LOC120102456, Macrod1, Masp2, Mat2b, Mbl1, Mcee, Mcrip2, Med21, Minpp1, Mkrn1,
Mpc1, Mpst, Mrpl14, Mrpl15, Mrpl17, Mrpl21, Mrpl28, Mrpl32, Mrpl53, Mrpl9, Mrps23, Mrps24, Mrps33, Mrps7, Msmo1, Msrb1, Myadm, Nae1, Naxd, Ndufa10l1, Ndufa5, Ndufb11, Ndufb5, Ndufb8, Nedd8,
Nfe2l2, Cbfb, Ninj1, Nit2, Nme2, Nme3, Nr1h4, Nrep, Nubp1, Nudt14, Nupr1, Orm1, Pacc1, Pbld1, Pccb, Pdcd6ip, Pef1, Pfdn1, Pfdn5, Pfkfb1, Pgcka1, Phpt1, Plau, Plg, Plpp2,
Plrg1, Pold4, Pole4, Polr2g, Polr2i, Pop5, Ppa1, Ppif, Prdx2, Prdx4, Prodh2, Prph, Psma2, Psma5, Psma6, Psmb10, Psmb7, Psmd6, Psme1, Puf60, Rab11a, Rab29, Rack1, Rbis, Rbks,
Rbp1, Rcl1, Rdh5, Retsat, Rexo2, RGD1561181, RGD1565157, Rnase4, Rnaset2, Rnd2, Rnf10, Rnh1, Rpl10, Rpl10a, Rpl12, Rpl18, Rpl23, Rpl39, Rps10, Rps11, Rps15, Rps17, Rps19, Rps20, Rps6,
S100a16, S100a4, S100a9, Sar1b, Sdf4, Sds, Sec11a, Selenbp1, Selenof, Selenop, Selenow, Sephs2, Serp1, Serpina10, Serpina11, Serpina3c, Serpina3m, Serpina7, Serpind1, Sert1, Sft2d1, Shmt2, Slc22a1, Slc25a30, Slc2a2,
Slc31a2, Slc37a4, Slc6a13, Smad5, Snrnp25, Snrnp27, Snrpel1, Snx5, Spp2, Stap2, Sub1, Suclg1, Sult1e1, Taldo1, Tbca, Tcp1, Tfam, Timm10, Timm13, Timm17b, Timm21, Timm8a1, Tm4sf4, Tmcc2, Tmed7,
Tmem126a, Tmem147, Tmem14c, Tmem205, Tmem218, Tmem223, Tmem256, Tmem53, Tmt1a, Tram1, Trir, Ttc1, Ttn, Txn1, Txndc15, Tyrobp, Ubl4a, Ubxn6, Ugp2, Ugt2b15, Uqcc2, Urah, Urod, Usp18, Uxt,
Vdac2, Vkorc1, Vps25, Vps29, Washc3, Wbp2, Wfdc2, Ybx3, Yipf1, Yipf5, Yrdc

Down-regulated or lower (264):
Kdm5b, Mxd4, Id2, Cyp4f6, Pdia4, Mfsd2a, Pigr, Carhsp1, C9, Bckdhb, Prdx1, Hal, Tmem150a, Cisd3, Aif1, Hao2, Ddx6, Os9, Ak2, Fabp1, Tsen34, Inhbe, Pgrmc1, Rai14, Tmem176a,
Amfr, Kynu, Ndufb7, Akr1d1, Tmbim6, Avpr1a, Rps3a, Zfp36l1, Cxcl9, Lamtor1, Nsdhl, Pemt, Pon1, Ephx1, Unc5a, Cxcl1, Cpb2, C3, As3mt, Hmgb1, Map2k5, Pecr, Tmed9, Ephx2, Anapc2,
Mgst1, Cyp2c11, Nudt4, Fabp7, Rpl35a, Wbp1l, Lrp1, Aspg, Asic3, Hmga2, Fbxw5, Ppp1r3c, Dhtkd1, Nr0b2, Serpina3n, Rpl32, Smpd1, Adi1, Desi2, Dgat2, Smpdl3a, Rps7-ps20, Acadl, Nfatc4, Rpl29,
P4hb, Grhpr, Hsd17b6, Papss2, Ybx1, Gldc, Mgat4b, Ndfip1, Uqcrh, Enpp3, Etfb, Stard10, Bach1, Ammecr1l, Fth1, Ctsc, Nlgn2, Tnfsf12, Cyp3a23-3a1, Kdelr2, Tst, Sult1a1, Sdc2, Kank1, Atp6v1c1,
Rfc1, Gdf15, Slpi, Osbpl9, Pdia3, Trap1, Rida, Nt5e, Serping1, Gbe1, Mat1a, Pck1, Eif3h, Pnrc1, Cideb, Adtrp, Hypk, Dstn, Serf2, Pcbp1, Aadat, Myd88, Ndufa3, Acta2, Pttg1ip,
Gstm1, Cdc42, Fah, Gstt3, C1s, Lipc, Tat, Tpt1, Gnmt, Fam162a, Cavin3, Cyp51, Katnbl1, Tmed2, Crot, Nit1, Sc5d, Cyp2f4, Clta, Samm50, Adh1c, Aldh6a1, Ubl3, Gsta2, Isca2,
Slc39a4, Chpt1, Sdhb, Pmvk, Dnajc3, Osgin1, Akr7a3, Ccdc47, Prelid1, Slco2b1, Pdcd2, Vps51, Enpep, Gc, Acp2, Rps5, Vtn, Psme4, Alb, Acly, Gucy1b2, Ppp4r3a, Rnf130, Rad23b, Ghdc,
Sigmar1, Rarres2, Sumo3, Zc3h15-ps3, Ang, Slc27a2, Fgb, Depp1, C13h1orf115, Qki, Ankrd13c, Mtarc2, Plpp3, Gjb1, Pabir1, Rbm8a, Lypla1, Psmb4, Kcna2, Popdc2, Adhfe1, Tubb4b, Rps8, Dpyd, Haao,
Optn, Ssr3, Man1a1, Upb1, Adra2b, Tpsb2, Nipsnap1, Fmo3, Hnrnpm, Pts, Abcb11, Creg1, Pah, Cdh1, Ywhag, Cct2, Rpl6, Tacr1, Hmgn1, Adipor2, F5, Tsku, Prodh1, Reep6, Slc22a18,
Ugdh, Fbp1, Icam1, G6pc1, Mtarc1, Sparc, Pgap6, Maob, Atp5f1a, Nedd4, Srd5a1, Kat2b, Fetub, Reln, Adora3, RGD1309362, Clpx, Tsc22d1, Sdf2l1, Otc, Cyp3a18, Pdia5, Pon2, Apoa5, Eef1g,
Tm9sf2, Glod5, Stac3, Acox1, Pex13, Apoa2, Pxmp2, Nfib, C2, F10, Sypl1, Tgoln2, Insig2, Acsl1

Set: Sildenafil-2.5 mg/kg in Water-Rat-Liver-0.25d
